Organism: Mus musculus
Source: KEA3, kinase perturbations GEO library
Content: genes that change after a single kinase is perturbed (GEO study)

Genes (149):
Cck Mlph Egr2 Vmn1r38 BC005561 D830030K20Rik Krt7 Rasgrf1 Epcam Vwa3a Tph1 Vmn2r42 Homer2 BC006965 Serpina3m Odf2l Snora19 Or52e19b Dmbt1 Msx2 Acot1 Fermt1 Mir693 Snord116 Or1e29
Slc28a3 9330132A10Rik Sgce Thbs1 Sycp3 B930036N10Rik Zfp974 Phf11d Gm3667 Ccnc Lrrc4c LOC637260 Gdpd1 Or4q3 Rasef Lmo7 Or8k18 Trps1 Meiob Fhl5 Slc35f3 Muc1 Ccne2 Bbox1 Fgfr2
Slc7a2 Gm10484 Arxes1 Clic6 Slc6a13 Pof1b Dkkl1 AK129341 Cdcp3 Aoc1 Ltf Akt1 Apol6 Arhgap5 Flt1 Macroh2a2 Agtr1a Ttc6 Ifit3 Snord115 Selenok Stfa1 Erbb3 Prlr Or4k6
G530011O06Rik Capsl A530053G22Rik Csn3 F3 Muc15 Prex2 LOC100038422 Ighv1-53 Ucp1 D3Ertd751e Zfp442 Dnal1 Sgms2 Piezo2 Ifit3b Pls1 Ccdc162 Cdc50b Hmgn5 St6galnac5 Mboat2 Cyp2d12 Serpina3n Xlr3b
Chil3 Padi4 Muc13 Unc13b Elf5 R3hdml Gm5796 Capn8 Nrxn3 Esrp1 Akr1cl Arhgef26 Or2d2b Cdh19 Gm10409 Nipal2 Erdr1x Btn1a1 Xlr Lrmda Glt28d2 Ifit1 Krt8 Slfn4 Atp13a3
Ptprz1 Lalba 2310007H11Rik Ttpa Prom2 Zfp931 Timp4 Defb1 Mir186 Mtmr7 Dleu2 Or52e8b Zfp229 Ccdc85a Krt18 Nxf7 Ido1 Mir680-1 Adam34l Egr1 Serpinb5 Gm8050 Pde4d Tlcd4

Set: AKT1 KO MOUSE GSE30671 SAMPLE 2325
